# BRD-A13133631_FLUOROMETHOLONE_A375_24.0_h_10.0_um

Organism: Homo sapiens
Source: Harmonizome dataset LINCS L1000 CMAP Signatures of Differentially Expressed Genes for Small Molecules
Set type: small molecule perturbation
Association: gene-small molecule associations by differential expression of gene following small molecule perturbation
Measurement: gene expression by L1000 assay

Increased expression (40):
- PEG10 (paternally expressed 10)
- DSG2 (desmoglein 2)
- NFIL3 (nuclear factor, interleukin 3 regulated)
- GPM6B (glycoprotein M6B)
- BTBD3 (BTB domain containing 3)
- 1060P11.3
- RGCC (regulator of cell cycle)
- SCNN1A (sodium channel epithelial 1 subunit alpha)
- ITM2A (integral membrane protein 2A)
- FZD5 (frizzled class receptor 5)
- SFTPB (surfactant protein B)
- MT1E (metallothionein 1E)
- COL3A1 (collagen type III alpha 1 chain)
- CAV1 (caveolin 1)
- DDX3Y (DEAD-box helicase 3 Y-linked)
- PLAAT3 (phospholipase A and acyltransferase 3)
- CCND2 (cyclin D2)
- CKB (creatine kinase B)
- AREG (amphiregulin)
- LAMB1 (laminin subunit beta 1)
- KAT6B (lysine acetyltransferase 6B)
- DDIT4 (DNA damage inducible transcript 4)
- TMT1A (thiol methyltransferase 1A)
- HOPX (HOP homeobox)
- IGFBP4 (insulin like growth factor binding protein 4)
- RBM47 (RNA binding motif protein 47)
- JADE2 (jade family PHD finger 2)
- SLC5A3 (solute carrier family 5 member 3)
- CFD (complement factor D)
- CD24 (CD24 molecule)
- SPARCL1 (SPARC like 1)
- GPC1 (glypican 1)
- SOBP (sine oculis binding protein homolog)
- CPD (carboxypeptidase D)
- DMD (dystrophin)
- BTG2 (BTG anti-proliferation factor 2)
- NFKBIA (NFKB inhibitor alpha)
- LGALS3 (galectin 3)
- F13A1 (coagulation factor XIII A chain)
- EIF1AY (eukaryotic translation initiation factor 1A Y-linked)

Decreased expression (22):
- ATP2A3 (ATPase sarcoplasmic/endoplasmic reticulum Ca2+ transporting 3)
- CLU (clusterin)
- CXCL1 (C-X-C motif chemokine ligand 1)
- EEF1A2 (eukaryotic translation elongation factor 1 alpha 2)
- G3BP1 (G3BP stress granule assembly factor 1)
- HBD (hemoglobin subunit delta)
- HSPA8 (heat shock protein family A (Hsp70) member 8)
- IGFBP3 (insulin like growth factor binding protein 3)
- IL7R (interleukin 7 receptor)
- OXTR (oxytocin receptor)
- PAEP (progestagen associated endometrial protein)
- PLAC8 (placenta associated 8)
- PLK2 (polo like kinase 2)
- PRKACB (protein kinase cAMP-activated catalytic subunit beta)
- RND3 (Rho family GTPase 3)
- ROBO1 (roundabout guidance receptor 1)
- SMURF2 (SMAD specific E3 ubiquitin protein ligase 2)
- TMEM158 (transmembrane protein 158)
- TNFRSF21 (TNF receptor superfamily member 21)
- TPM1 (tropomyosin 1)
- TRIB2 (tribbles pseudokinase 2)
- TUBB2A (tubulin beta 2A class IIa)
